Essential genes in a L-1528 Saccharomyces cerevisiae strain in L-1528
Saccharomyces cerevisiae, BioGRID ORCS

sgRNAs were designed using the Saccharomyces_cerevisiae_S288c reference genome but experiments were performed in strains of interest in order to compare essentiality across strains.|Experiment performed in L-1528 strain

Cells: L-1528 (Saccharomyces cerevisiae)
Setup: Timecourse, 5 Days
Phenotype: cell proliferation
Library: S. cerevisiae CRISPRn library (Liu, 2022) (CRISPRn, knockout, Cas9)
Format: Pool, negative selection
Genes scored: 5630
Analysis: MaGeCK
Hit criterion: Score.1 (MaGeCK Score) < 0.1 AND Score.3 (FDR) < 0.05
Study: Wang Y (2022), PMID 35482054

Hits (772):
NOP1 SDH4 MIR1 PRY1 SAM35 RSM19 SNF5 ICE2 PET8 BCS1 GEA2 PIB2 SLA2 YDL022C-A SAH1 SEC24 SQT1 MGE1 OST4 ARC15 TNA1 ATE1 ADO1 DIB1 QRI5
IMP4 APC1 GCD2 GDH1 STL1 NOP6 SHP1 CUP2 EGO2 GON7 MDH2 HOM3 PMT1 CWH41 SIC1 UBP7 RPL21A EBP2 GCR2 RPB8 ERG2 CYS3 SCO1 GSH1 PDA1
DED1 HAP3 PET122 RPC10 SWP1 ATP15 PCM1 RAT1 SDH5 CDC3 UTP7 SDS24 CYC3 YHR020W RPL9B EMP47 ILV1 MED8 ADY2 KGD4 PAU5 RPB11 PCP1 MRS2 YML6
MEO1 BXI1 COX19 SEC23 RPS28B AUR1 ATM1 NUP42 LYS1 SPT7 RIB3 PAC11 NUD1 YPT1 VMA16 MRPL28 GLY1 PAN1 OPY1 SGE1 YCL048W-A PET494 CYT1 GRS1 YER010C
HSL1 FIP1 CDC6 PAB1 CRN1 AIM41 HUA1 VPH1 LYS4 TIM12 MIP1 PDS1 QRI1 VPS29 TPS1 PRE6 DPB2 VPS4 ARC1 SIR2 RFT1 NBL1 MPS1 SMX3 ARO2
FSF1 PIL1 GDH3 YIL067C MRX15 SOL1 HPA3 NOP15 ADK1 YNR071C ARC35 ISA1 NUP57 YPT10 ARP5 RPL15A ALG6 ESS1 RIB2 BUD20 MRPL4 MOG1 ERG10 SGM1 ADH6
RTG1 MOB1 WWM1 MRS6 RAM2 SSL1 BNA4 HXT8 ITR1 NPA3 SND2 MMP1 MED7 YDR524C-B PMI40 RPC37 SWC5 KRS1 FUM1 CCR4 ELO1 TVP38 ECM33 TFS1 PTC4
RFC3 TSC10 RPS14B GIM3 VTI1 KRE9 URA7 SRV2 IPT1 SYP1 VMA4 SCC4 PFY1 YER152C LLP1 CDC16 GPI13 DAD3 RIB5 TGS1 FIS1 YAT1 TUP1 ACL1 SOM1
RTC1 DOC1 GBP2 MRPS5 SLM3 RCF1 RPL42A ELO2 RFA2 RRP9 TIM9 GCD14 NUP159 YER039C-A EGD2 DCV1 CUB1 TBS1 RPS25A YNG1 HOS3 FES1 GPA1 PAM18 RPP1A
NUP170 MAM1 YIL060W ATP5 STP22 PRP3 MMT2 HES1 RSM26 PRY2 UBC13 VAS1 ENO1 RPR2 MBF1 SYN8 SCD5 RPL22A MRPL13 CKB2 TPD3 EOS1 MOT2 RPS21B MRPL20
MIN9 VAC17 RIB7 MBR1 LDB7 STI1 CPP1 KHA1 YBL044W VTS1 SUP35 GAP1 VMA2 GCV3 AIM3 FHL1 MSS51 RRP7 SRO9 GAS5 HHO1 MRPL15 RIB1 PAC10 SPC42
ATG15 PHO84 ENT4 BUD14 LEO1 SAS10 MCM4 YAH1 RNQ1 IMG1 RPL21B KGD2 RHO3 RSM7 PGU1 MRP49 PEF1 LUC7 SIP2 TAM41 AVT2 MRPL6 RAV1 MAK5 MRPL23
SAP155 RPS21A APC11 FPK1 DSN1 ARC40 YOL036W GEP5 MEI5 BSD2 RPL19A SUB2 HCA4 YSC84 FMN1 ELP3 TRM112 NCP1 TAF9 POL30 INN1 SYC1 SML1 LEU3 EDE1
MRN1 IOC4 CDC34 IDH1 ADY3 PET117 KAR1 PEP12 AZF1 ECM16 CDC9 RPS7A ELM1 SPC105 HRD3 SEC61 MIC10 BIM1 MXR2 NUT2 ORT1 UBC9 UBX2 TDA3 PSE1
MEF2 NSP1 RPN10 FMP25 PUB1 DID4 YEH2 SNT1 HCH1 SLU7 VHS3 YRM1 RPL43B CLC1 SWI4 NUP85 GCD1 MRM1 CAB4 FRT2 GND1 RPL2B CCT8 SNU56 NUP1
SSS1 ATP23 POL1 MGM101 BIK1 HEK2 TIF4631 UBP6 VHS2 SPT15 HXT10 ANB1 PHS1 VRP1 VAC7 RFX1 CTI6 GCR1 FSH3 CHS2 OLA1 CWP2 SLY1 FYV5 EXG1
CNM67 NSR1 SRP72 CDC33 ERG12 NIP1 CDC48 PXR1 SKI6 RAD10 CDC25 CIT3 RPL32 GYP6 USO1 OTU1 PEP3 SDH8 TOM71 BUR2 NFS1 RPL8B IML3 GUT2 DDL1
CWC21 OPY2 ARO1 SEC62 GID8 ESA1 RPL3 QCR8 RPC40 GUA1 ERG3 RPS14A CDS1 NAM2 ERV25 TOP3 PET9 GTR1 FUS3 GET2 DPM1 MRPS12 MCM3 TIM44 IES3
SSL2 YAP5 ARP7 VPS3 SPT5 HER2 MRS4 MRF1 TFC1 YGR079W UBP10 YDL177C TAO3 PHO91 CFD1 IMA1 PBN1 PRP6 RPC82 FLC2 SHE1 CSA1 MIM2 RAD5 APT2
CST6 EHD3 GPI14 GLE2 CCT4 MTG2 DAM1 PUF3 MRPL51 QDR3 ERO1 RAD24 NOG1 YNR014W SHU1 BSC1 CKS1 RSM25 YJR056C LOA1 CPR5 SOD2 TKL1 HTZ1 RPS25B
CCT6 RNR3 NPL4 STP4 PPG1 DUG1 AQY2 COX12 GPR1 SKP1 DSE4 TKL2 AIM46 AXL2 BBC1 UBP5 CBP3 CCT2 PMU1 ATG26 EFR3 MDM1 SYO1 MRPL8 RSC9
YIA6 YBP2 SEC11 NAB3 PIF1 LAA2 YLR278C SRP21 ATP10 REB1 ENT1 DAT1 RAD6 KRE1 PCC1 PRB1 MRP1 HRT1 VMA8 COA1 TIP41 YIG1 TCP1 AGX1 USE1
NIT1 PAH1 PDI1 MPP10 ATG44 EMC1 SAS4 BCD1 MDM31 BET1 SAR1 SES1 FTR1 JLP1 EEB1 NUP49 OXA1 CPR3 STB5 SER1 NCE103 LSG1 TAF11 ARA2 CAP2
CET1 COR1 HSP30 PWP2 RSC2 SEC63 RNR4 STM1 CRH1 PUP2 YOX1 TAE1 YLR162W THI4 ERG20 RPN2 TUB4 WRS1 ZIM17 YJL028W SRX1 RPS9B PDH1 FCP1 RPN3
BUR6 TRR2 SDH1 HAP2 RPL2A NMA2 KAE1 RPL5 COQ1 URA8 TRM8 CSR2 OCT1 YNL018C UTR5 COA3 PRP43 FOL2 CDC26 NAG1 BOL3 ISC1 ALG13 COQ10 CHO1
GRH1 DBP2 IPA1 RTG2 CIM1 RRP45 TIF34 SIS2 ARG4 EFM4 HSP60 GPA2 DCW1 MSN1 GCV1 RPS22A TRL1 RET2 ADE6 SEN1 SMI1 LCL2 PRE7 RSP5 GRX2
RPP2A CWC25 NHP2 GPT2 OST3 ATP2 PIB1 HRB1 TPS2 BPL1 TSA1 FLO9 BRN1 PIG1 RTS2 FRS1 CDC73 SEC12 DYN2 NUP100 KXD1 PAR32 YNL042W-B RFC1 CDC13
ILT1 KIP1 HST4 TDA1 SNF4 YJL043W PRE2 POP3 GRX3 SGD1 SMD1 SDP1 PST2 SAM2 ADH2 PFS2 TIM8 WSC4 MED11 ISU2 FMS1 BNA5 UTH1 TUB3 RHO5
YBL055C STB1 HOT1 CBT1 SIP5 SYM1 PCL8 SBH2 ARH1 YBR219C MSH2 MRX14 ACP1 SEH1 NBP35 NOP4 VMA11 YHK8 CSM1 AIM6 FMP32 GPM1 SMC4 YML054C-A SGT1
PHO87 FMP16 WHI3 GMC1 MRC1 ORM2 NOP58 SOD1 TAH1 URB1 TDA4 TSR4 DAL2 VPS17 SEN15 MRPL38 UTP11 NUP60 HAP5 SNF8 SNF7 MCH4 MSH6 RPF2 JAC1
ROT1 TAF4 RSA1 CYC1 MIC60 CMD1 KRR1 YPS3 SBH1 TMA108 FAL1 RSM24 PRP21 VPS1 NRM1 RED1 SWF1 GCD11 RPL37B OSW7 ELP2 CCW12
